Organism: Homo sapiens
Source: Harmonizome dataset Tahoe Therapeutics Tahoe 100M Perturbation Atlas
Set type: drug perturbation
Association: gene-drug perturbation associations by differential expression of gene following drug perturbation
Measurement: gene expression by RNA-seq

Increased expression (100):
- NAMPT (nicotinamide phosphoribosyltransferase)
- PTGS2 (prostaglandin-endoperoxide synthase 2)
- FTH1 (ferritin heavy chain 1)
- CYP1B1 (cytochrome P450 family 1 subfamily B member 1)
- ITGA2 (integrin subunit alpha 2)
- HIF1A (hypoxia inducible factor 1 subunit alpha)
- PELO (pelota mRNA surveillance and ribosome rescue factor)
- TMEM156 (transmembrane protein 156)
- TXNIP (thioredoxin interacting protein)
- SMOX (spermine oxidase)
- VEGFA (vascular endothelial growth factor A)
- B4GALT5 (beta-1,4-galactosyltransferase 5)
- CD44 (CD44 molecule (IN blood group))
- AHR (aryl hydrocarbon receptor)
- CTNNB1 (catenin beta 1)
- MCTP2 (multiple C2 and transmembrane domain containing 2)
- FNBP1 (formin binding protein 1)
- OSMR (oncostatin M receptor)
- ABCA1 (ATP binding cassette subfamily A member 1)
- SMAD3 (SMAD family member 3)
- ITGA1 (integrin subunit alpha 1)
- EREG (epiregulin)
- CAB39 (calcium binding protein 39)
- FNDC3B (fibronectin type III domain containing 3B)
- OGA (O-GlcNAcase)
- GPCPD1 (glycerophosphocholine phosphodiesterase 1)
- P4HA1 (prolyl 4-hydroxylase subunit alpha 1)
- ARHGEF12 (Rho guanine nucleotide exchange factor 12)
- PRRC2C (proline rich coiled-coil 2C)
- HS2ST1 (heparan sulfate 2-O-sulfotransferase 1)
- GLIS3 (GLIS family zinc finger 3)
- LIFR (LIF receptor subunit alpha)
- NEK7 (NIMA related kinase 7)
- RBPJ (recombination signal binding protein for immunoglobulin kappa J region)
- MAP3K2 (mitogen-activated protein kinase kinase kinase 2)
- SPRED1 (sprouty related EVH1 domain containing 1)
- PTBP3 (polypyrimidine tract binding protein 3)
- ELL2 (elongation factor for RNA polymerase II 2)
- ATP2B4 (ATPase plasma membrane Ca2+ transporting 4)
- SLC44A1 (solute carrier family 44 member 1)
- TXNRD1 (thioredoxin reductase 1)
- ARRDC3 (arrestin domain containing 3)
- DHRS3 (dehydrogenase/reductase 3)
- NRP1 (neuropilin 1)
- PABPC1 (poly(A) binding protein cytoplasmic 1)
- EPS8 (EGFR pathway substrate 8, signaling adaptor)
- ZNF292 (zinc finger protein 292)
- RICTOR (RPTOR independent companion of MTOR complex 2)
- LRP5 (LDL receptor related protein 5)
- HOMER2 (homer scaffold protein 2)
- KMT2E (lysine methyltransferase 2E (inactive))
- FBXO32 (F-box protein 32)
- SIPA1L1 (signal induced proliferation associated 1 like 1)
- UGCG (UDP-glucose ceramide glucosyltransferase)
- SOS1 (SOS Ras/Rac guanine nucleotide exchange factor 1)
- DENND5B (DENN domain containing 5B)
- ADD3 (adducin 3)
- ETNK1 (ethanolamine kinase 1)
- BHLHE40 (basic helix-loop-helix family member e40)
- HNRNPA2B1 (heterogeneous nuclear ribonucleoprotein A2/B1)
- FOXP1 (forkhead box P1)
- APLP2 (amyloid beta precursor like protein 2)
- NRIP1 (nuclear receptor interacting protein 1)
- SSH1 (slingshot protein phosphatase 1)
- HELZ (helicase with zinc finger)
- SPRED2 (sprouty related EVH1 domain containing 2)
- SMURF2 (SMAD specific E3 ubiquitin protein ligase 2)
- RTN4 (reticulon 4)
- TPR (translocated promoter region, nuclear basket protein)
- MNAT1 (MNAT1 component of CDK activating kinase)
- TNFRSF10B (TNF receptor superfamily member 10b)
- CD109 (CD109 molecule)
- MYH9 (myosin heavy chain 9)
- PNISR (PNN interacting serine and arginine rich protein)
- MT2A (metallothionein 2A)
- STAT1 (signal transducer and activator of transcription 1)
- WDR26 (WD repeat domain 26)
- USP3 (ubiquitin specific peptidase 3)
- PTPN12 (protein tyrosine phosphatase non-receptor type 12)
- BNIP3 (BCL2 interacting protein 3)
- CANX (calnexin)
- MAP4K4 (mitogen-activated protein kinase kinase kinase kinase 4)
- FAM13A (family with sequence similarity 13 member A)
- FBXL5 (F-box and leucine rich repeat protein 5)
- NUCKS1 (nuclear casein kinase and cyclin dependent kinase substrate 1)
- B2M (beta-2-microglobulin)
- DUSP5 (dual specificity phosphatase 5)
- SLTM (SAFB like transcription modulator)
- UBE2D3 (ubiquitin conjugating enzyme E2 D3)
- UBE2K (ubiquitin conjugating enzyme E2 K)
- NPC1 (NPC intracellular cholesterol transporter 1)
- XPO1 (exportin 1)
- NIPBL (NIPBL cohesin loading factor)
- VAPA (VAMP associated protein A)
- MGST1 (microsomal glutathione S-transferase 1)
- ZNRF1 (zinc and ring finger 1)
- MIS18BP1 (MIS18 binding protein 1)
- PLPP6 (phospholipid phosphatase 6)
- ZFR (zinc finger RNA binding protein)
- SEPTIN9 (septin 9)

Decreased expression (100):
HSPA5, NRG1, HSP90B1, FN1, PTMA, TMSB10, HSP90AA1, KCNMA1, ERRFI1, ZSWIM6, MRPS6, VCL, HMGA2, PLIN2, SLC5A3, S100A6, VIM, FTL, ACTG1, STC2, ENO2, PALLD, TRIO, RAI14, ABL2,
EXT1, APBB2, POTEF, INTS6, SCD, MYOF, S100A10, CD55, LRRC23, NDRG1, SERPINE2, LIMCH1, RABGEF1, SPDYA, LMNA, SFRP1, TM4SF1, LOC102724023, AKAP12, HMGA1, IFI27, ZC3HAV1, ZFP36L1, SLC35F3, EFNA5,
RPLP1, YWHAZ, GRB10, PDLIM5, P4HB, GNAS, GNB1, CADM1, KCNQ5, IGFBP5, CTBP2, ZCCHC7, CALM2, TPT1, IGFBP3, SEMA4A, FOSB, ATP1B1, ASPH, IER3, SOX4, CLIP2, SFTPA2, PRKCA, P4HA2,
LMO7, RAB7A, PRH1, RPS24, AEBP2, CXCL8, GOLGB1, MORF4L2, SAR1A, AGAP1, MYO1E, RASAL2, RPS16, TENM4, ANKHD1, IRF2BP2, RPL37A, CTSD, UBAP2, SHC3, DSTN, RAB10, TPM4, RND3, FLNB

Gene set: Benztropine (mesylate)_SW 900
Benztropine (mesylate) perturbation in SW 900 cell line (Tahoe Therapeutics)
